# CTSC

Organism: Homo sapiens
Source: Harmonizome dataset CM4AI KOLF21J CRISPRi Gene Perturbation Atlas
Set type: gene perturbation
Association: gene-gene perturbation associations by differential expression of gene A following perturbation of gene B
Measurement: gene expression by RNA-seq

cathepsin C. The protein encoded by this gene, a member of the peptidase C1 family, is a lysosomal cysteine proteinase that appears to be a central coordinator for activation of many serine proteinases in immune/inflammatory cells. It is composed of a dimer of disulfide-linked heavy and light chains, both produced from a single protein precursor, and a residual portion of the propeptide acts as an intramolecular chaperone for the folding and stabilization of the mature enzyme. This enzyme requires chloride ions for activity and can degrade glucagon. Defects in the encoded protein have been shown to be a cause of Papillon-Lefevre syndrome, an autosomal recessive disorder characterized by palmoplantar keratosis and periodontitis. Multiple transcript variants encoding different isoforms have been found for this gene. [provided by RefSeq, Jul 2008] (NCBI Entrez Gene Database, 1075)

Increased expression (285):
AKR1D1, MAGEA12, TRIM77, TM4SF20, PTPRH, MROH6, KCNIP3, ADGRD1, GADL1, PXT1, STMND1, SULT6B1, KCNF1, DBX2, TLR1, BTC, IL1R1, OR2A1, HGD, VPREB3, AQP9, TTLL10, BHMT, HLA-G, CAMK2B,
VCX, TMPRSS11E, ANGPTL7, MAP3K7CL, HTR6, MBD3L3, PI16, RSPH6A, CX3CL1, FFAR4, TMEM176B, IFI44L, PNMA5, TXNDC8, CCR6, UCP3, PAX3, SLC22A13, PBX4, ATP1A4, SPACA3, SPACA5, SPAG8, FAM9B, RNASE6,
PRSS21, NRSN1, ASCL3, NRROS, MYO16, HSD3B2, GFAP, NFAM1, TLX3, TMEM72, TRPV6, PTGER1, ADAT3, MYPN, MUC22, NLRP3, LOC124900192, ANKRD40CL, TCIM, DDC, MCHR2, CAPN9, SCEL, OR51E1, KRT80,
LMNTD1, OR1C1, GPR37L1, BNIP5, VXN, CSNK2A2IP, THSD8, CSP2, REELD1, NOTCH2NLB, SMIM43, EZHIP, CLEC20A, CFAP276, GARIN6, DIPK1C, DYNLRB2, KL, VIT, DTHD1, NKX2-4, ELAVL4, SCARA5, GPR6, SBK3,
CFHR4, CFHR3, TPBGL, SLFN11, TRIM63, AMBP, DYNAP, PCDHGC4, TMEM119, COX8C, GDF9, PTH, PGA5, ATP2B3, REC114, AWAT1, HPR, CLEC12A, TBPL2, OR56A3, KCNA6, KLHL10, C6orf163, AQP5, OR13G1,
CTAGE1, NYX, CTAGE9, CNTF, MR1, P2RX2, ZP1, NGB, HGFAC, APOF, FAIM2, DUSP26, RPA4, KCNK4, SERPINA6, ADAMDEC1, ORM1, LCN1, FBXO40, TSPYL6, CHRNA6, HK3, UTS2R, IL9R, SLC17A8,
PLA2G12B, DMRTB1, BCO1, C2CD4A, TRADD, ERICH6B, SLC32A1, GOLGA6A, NXF2B, GOLGA6B, CALHM2, LOC101929614, F2RL3, FAM177B, CDH17, MAP1A, CLCNKA, TTC22, MC5R, APOL3, RP1, CCDC70, IL32, C22orf31, TM4SF1,
PATE1, TGM6, OR51I2, CLEC18B, CCDC178, CCDC166, LRRC24, SPRN, IL17B, RASA4, GLT6D1, ATP6V0D2, TMEM88, OR52I2, MAPK15, KCNJ13, HTR1B, COL6A6, SLC19A1, ZNF350, ISCA2, RPS7, GABRB1, SPACA6, PTCH1,
TMEM256, DDIT4, MYCT1, PGAM1, CLUH, OTOGL, RPS9, UBTD2, FAM32A, FEZF1, CLN3, TBKBP1, CYB561A3, ATP6V1H, INPP5D, CREBBP, INO80, NUDT21, BMPER, LRBA, TMEM245, NPIPB8, INTS6, MAP1LC3C, SLC22A1,
NGF, TLR5, SYT15B, SNRPC, PYROXD1, GNRHR, GDPD1, SOX15, VPS52, TSGA10IP, SPATA31H1, RPS2, UQCC4, RPL35, LCORL, SULT1A1, CEP97, NDUFB6, KIAA0319L, NMNAT1, COA5, POPDC1, ZBTB46, ZGPAT, ACTB,
RCC1L, TUBA1B, STOML2, SOCS7, UQCRC2, THUMPD1, SLC30A5, ZNF440, UBB, GNAI2, CNPPD1, IP6K2, UBE2M, HPS5, CTCFL, GLMP, SATB1, SESN1, WDR12, SNRNP48, BCKDHB, RPS14, CCT8, LRRC20, CISD3,
HOMER3, AIF1, PLEKHB1, B3GNT4, HSD11B2, CFL1, IDNK, EPS15, CDKN3, SUMO2

Decreased expression (119):
- GRIN3A (glutamate ionotropic receptor NMDA type subunit 3A)
- CRHR1 (corticotropin releasing hormone receptor 1)
- MST1R (macrophage stimulating 1 receptor)
- CTSC (cathepsin C)
- SPON2 (spondin 2)
- GLRA1 (glycine receptor alpha 1)
- SPMIP9 (sperm microtubule inner protein 9)
- ZNF804B (zinc finger protein 804B)
- SHE (Src homology 2 domain containing E)
- CAMK1G (calcium/calmodulin dependent protein kinase IG)
- PTGER3 (prostaglandin E receptor 3)
- CD248 (CD248 molecule)
- IMPG1 (interphotoreceptor matrix proteoglycan 1)
- HIGD1B (HIG1 hypoxia inducible domain family member 1B)
- REP15 (RAB15 effector protein)
- CCDC158 (coiled-coil domain containing 158)
- PABPC1L2B (poly(A) binding protein cytoplasmic 1 like 2B)
- HIGD1C (HIG1 hypoxia inducible domain family member 1C)
- PCDHGA9 (protocadherin gamma subfamily A, 9)
- ARHGEF38 (Rho guanine nucleotide exchange factor 38)
- GDNF (glial cell derived neurotrophic factor)
- PLA2G2C (phospholipase A2 group IIC)
- TMEM225B (transmembrane protein 225B)
- ZNF467 (zinc finger protein 467)
- NUDT18 (nudix hydrolase 18)
- ERFE (erythroferrone)
- MYL10 (myosin light chain 10)
- DRP2 (dystrophin related protein 2)
- RTP1 (receptor transporter protein 1)
- KLC3 (kinesin light chain 3)
- WNT3A (Wnt family member 3A)
- CCNB3 (cyclin B3)
- ERVW-1 (endogenous retrovirus group W member 1, envelope)
- SLC22A6 (solute carrier family 22 member 6)
- SDR9C7 (short chain dehydrogenase/reductase family 9C member 7)
- H4C2 (H4 clustered histone 2)
- ATP6V0D1 (ATPase H+ transporting V0 subunit d1)
- DST (dystonin)
- PCDHGA6 (protocadherin gamma subfamily A, 6)
- ZNF274 (zinc finger protein 274)
- MORC3 (MORC family CW-type zinc finger 3)
- KCNN1 (potassium calcium-activated channel subfamily N member 1)
- TMX4 (thioredoxin related transmembrane protein 4)
- IRF6 (interferon regulatory factor 6)
- H2AC13 (H2A clustered histone 13)
- EFCAB8 (EF-hand calcium binding domain 8)
- RBM34 (RNA binding motif protein 34)
- MAPK8IP3 (mitogen-activated protein kinase 8 interacting protein 3)
- SSX2IP (SSX family member 2 interacting protein)
- DDX59 (DEAD-box helicase 59)
- MED29 (mediator complex subunit 29)
- CHRM5 (cholinergic receptor muscarinic 5)
- SKIL (SKI like proto-oncogene)
- LOC730098 (uncharacterized LOC730098)
- PPP2R2D (protein phosphatase 2 regulatory subunit Bdelta)
- SEMA6A (semaphorin 6A)
- NEK8 (NIMA related kinase 8)
- RAB21 (RAB21, member RAS oncogene family)
- ARHGEF4 (Rho guanine nucleotide exchange factor 4)
- CBY1 (chibby 1, beta catenin antagonist)
- ZBTB16 (zinc finger and BTB domain containing 16)
- EARS2 (glutamyl-tRNA synthetase 2, mitochondrial)
- PNPLA7 (patatin like domain 7, lysophospholipase)
- SLC12A2 (solute carrier family 12 member 2)
- THEMIS2 (thymocyte selection associated family member 2)
- MED9 (mediator complex subunit 9)
- TCIRG1 (T cell immune regulator 1, ATPase H+ transporting V0 subunit a3)
- ZFP37 (ZFP37 zinc finger protein)
- WDR82 (WD repeat domain 82)
- ALG8 (ALG8 alpha-1,3-glucosyltransferase)
- CEMIP (cell migration inducing hyaluronidase 1)
- ZNF469 (zinc finger protein 469)
- POGZ (pogo transposable element derived with ZNF domain)
- ARSL (arylsulfatase L)
- NUTM2E (NUT family member 2E)
- ODAD1 (outer dynein arm docking complex subunit 1)
- ZDHHC5 (zDHHC palmitoyltransferase 5)
- TRMT61B (tRNA methyltransferase 61B)
- WDR48 (WD repeat domain 48)
- PIK3CA (phosphatidylinositol-4,5-bisphosphate 3-kinase catalytic subunit alpha)
- ARHGAP33 (Rho GTPase activating protein 33)
- IRF9 (interferon regulatory factor 9)
- SCRIB (scribble planar cell polarity protein)
- NT5DC1 (5'-nucleotidase domain containing 1)
- STK16 (serine/threonine kinase 16)
- HPSE (heparanase)
- TNFSF13B (TNF superfamily member 13b)
- PLEKHG1 (pleckstrin homology and RhoGEF domain containing G1)
- CDH11 (cadherin 11)
- MTHFS (methenyltetrahydrofolate synthetase)
- CASD1 (CAS1 domain sialic acid O acetyltransferase 1)
- CD46 (CD46 molecule)
- GLI1 (GLI family zinc finger 1)
- PIGW (phosphatidylinositol glycan anchor biosynthesis class W)
- ST7L (suppression of tumorigenicity 7 like)
- USP48 (ubiquitin specific peptidase 48)
- KANTR (KANTR integral membrane protein)
- POLR3A (RNA polymerase III subunit A)
- CCPG1 (cell cycle progression 1)
- CRKL (CRK like proto-oncogene, adaptor protein)
- SLC26A11 (solute carrier family 26 member 11)
- ADARB1 (adenosine deaminase RNA specific B1)
- DGAT2 (diacylglycerol O-acyltransferase 2)
- ANKFN1 (ankyrin repeat and fibronectin type III domain containing 1)
- PACRG (parkin coregulated)
- SLC35F2 (solute carrier family 35 member F2)
- ZNF777 (zinc finger protein 777)
- MAP3K13 (mitogen-activated protein kinase kinase kinase 13)
- TRAM2 (translocation associated membrane protein 2)
- AGAP1 (ArfGAP with GTPase domain, ankyrin repeat and PH domain 1)
- ERG (ETS transcription factor ERG)
- ZNF181 (zinc finger protein 181)
- REXO1 (RNA exonuclease 1 homolog)
- AGPAT5 (1-acylglycerol-3-phosphate O-acyltransferase 5)
- SHPRH (SNF2 histone linker PHD RING helicase)
- ARSK (arylsulfatase family member K)
- SRPK2 (SRSF protein kinase 2)
- SLC7A6OS (solute carrier family 7 member 6 opposite strand)
- TBCC (tubulin folding cofactor C)
